# GSE182680,GSE182683 7 V 12 DEXAMETHASONE HUMAN

Organism: Homo sapiens
Source: Enrichr library RummaGEO DrugPerturbations 2025
Set type: genes differentially expressed after treatment with a drug or compound
Resource: https://rummageo.com/

Up-regulated or higher (260):
ABLIM1, ACOT9, ADAM19, ADARB2, ADGRE5, ADGRG1, ADGRG5, ADH7, AFF3, AK9, AKAP13, AKAP7, ALK, ALS2, AMPD3, AMPH, ANKRD44, APLN, APOBEC3C, APOBEC3D, APOBEC3G, ARHGEF3, ARID5B, ARL17B, ASTN2,
ATF7IP2, ATM, ATP7A, ATP8A1, ATXN1, ATXN7, ATXN7L1, BIN2, BMF, BTG2, CACNA1A, CASP1, CASP10, CASP8, CCDC136, CCDC146, CCM2, CCR9, CCRL2, CD226, CD48, CD84, CDON, CFLAR, CLIC5,
CREB3L2, CSPP1, CTHRC1, CYP4V2, CYTH1, DDX60L, DENND5A, DGKA, DMD, DNAJB2, DOCK7, DPYD, ENTPD4, EPAS1, EPSTI1, ERG, ERICH1, ERN1, FAM135A, FAM20A, FAM228B, FASN, FLACC1, FRK, FRMD4A,
FRRS1L, FUOM, FYCO1, FZD6, GAB2, GASK1A, GIMAP1, GIMAP2, GIMAP4, GIMAP6, GJA9, GPR18, GSC, GSDMB, HEMK1, HIVEP3, HLA-B, HLA-DQA1, HPR, ICOSLG, IGFL4, ITGA1, ITGAL, ITPR1, KANK1,
KCNK1, KIAA0513, KIAA1328, KLHL6, KMT2C, LAPTM5, LDLRAD4, LMO2, LONP1, LONRF2, LPAR1, LRRC37A2, LRRC37A3, LRRK1, MANBA, MAP2K6, MAST4, MBD5, MCHR1, MDM4, MEAK7, MED12L, MED13L, MLYCD, MORC4,
MPZ, MYO1B, MYO1E, MYT1L, NABP1, NAIP, NEDD4, NEDD9, NEGR1, NFATC2, NKAIN3, NLRP14, NMNAT3, NOPCHAP1, NOTCH2NLC, NPIPB13, NPIPB2, NPIPB5, NPIPB7, OAS1, OGDHL, OR14J1, OR5AS1, OSBPL5, P2RX7,
PABPC4L, PAG1, PAWR, PCDH10, PDLIM5, PECAM1, PFKFB2, PHYKPL, PIK3IP1, PLEKHM1, PLGLB1, POLR2J3, POU5F2, PPIAP40, PRDM8, PRKCB, PRKCE, PRSS21, PSG1, PTGIS, PTK2B, PYHIN1, RAB11FIP1, RASA3, RASSF2,
RBP1, RC3H1, RDH10, RETREG1, RGPD6, RIMS3, RIPOR2, RNF213, RNLS, RORA, RPAP2, RSAD2, RTKN2, SCART1, SCGB3A1, SCML1, SCN2A, SEC31B, SERINC5, SGCE, SIGLEC12, SKAP1, SLC16A4, SLC22A25, SLC35F5,
SLC3A1, SLC6A20, SLFN12L, SLFN13, SLX4IP, SMAD6, SMAP2, SMIM24, SNX19, SOCS2, SORL1, SP100, SPDYE16, SPTA1, SRY, ST3GAL1, STAG3, STAT2, STAT5A, STXBP4, SYNE1, SYNE2, SYNE3, SYNJ2, TAFA2,
TAGAP, TBC1D32, TBC1D9, TDRP, TESPA1, TF, TFPI, TMEM132D, TMEM200A, TMEM65, TNFSF10, TNFSF8, TNRC6B, TNRC6C, TRAF5, TRANK1, TRIM5, TRIM66, TSPYL5, TTLL3, TUSC3, TVP23C-CDRT4, VAV3, VSIR, ZMAT3,
ZNF215, ZNF382, ZNF418, ZNF460, ZNF506, ZNF518B, ZNF586, ZNF66, ZNF814, ZNF827

Down-regulated or lower (1540):
AAGAB, AAMP, AARSD1, ABCD3, ABHD17B, ABHD17C, ABI1, ABT1, ACAA2, ACBD3, ACTL6A, ACTN1, ACTR10, ACTR1B, ACTR3, ADA, ADARB1, ADH5, ADNP, ADNP2, ADSL, ADSS2, AEN, AFG2B, AFG3L2,
AGBL5, AGPAT3, AGPS, AHCYL1, AHSA1, AIF1, AIMP2, AIRIM, AK1, AK2, AKAP1, AKIRIN1, AKR1A1, AKR1B1, ALAS1, ALDH18A1, ALDH3A2, ALDH5A1, ALDOC, ALG3, ALG5, ALKBH8, ANAPC1, ANAPC11, ANAPC5,
ANAPC7, ANP32A, ANP32B, ANXA7, AP1G1, AP1S1, AP2B1, APBB1IP, APEX1, API5, APLP2, APMAP, APP, ARCN1, ARF1, ARF3, ARF4, ARF6, ARHGAP11A, ARHGAP19, ARL4C, ARL6IP1, ARMC10, ARPC2, ARPC3,
ARPC5L, ARPP19, ARPP21, ASAP2, ASF1A, ASS1, ATAD2, ATF4, ATG3, ATIC, ATL2, ATMIN, ATP11C, ATP1B3, ATP2A2, ATP2B4, ATP5F1A, ATP5F1B, ATP5F1C, ATP5MC1, ATP5MC3, ATP5PB, ATP5PD, ATP5PO, ATP6AP2,
ATP6V0B, ATP6V1A, ATP6V1B2, ATP6V1E1, ATRAID, ATRIP, ATRN, ATXN10, ATXN1L, AURKA, AUTS2, AVL9, B4GALT5, BAG1, BAG2, BAG6, BANF1, BAZ1B, BCKDHA, BCL11A, BCL7A, BCS1L, BICD2, BID, BLM,
BLMH, BLTP2, BLTP3A, BMS1, BOLA3, BRCA1, BRD2, BRI3BP, BRK1, BTBD1, BTN3A3, BUB1B, BUB3, BUD23, BYSL, BZW2, C11orf58, C11orf98, C12orf75, C1GALT1, C5orf22, C6orf120, C6orf62, CABLES2, CACHD1,
CALCOCO2, CALM1, CALU, CAMKK2, CAND1, CANX, CAP1, CAPNS1, CAPRIN1, CASP7, CBFB, CBLL1, CBX1, CCAR1, CCDC43, CCDC47, CCHCR1, CCNA2, CCNB1, CCNB1IP1, CCNC, CCNE1, CCNE2, CCNI, CCNJ,
CCNY, CCP110, CCT2, CCT3, CCT4, CCT5, CCT6A, CCT7, CD1B, CD1E, CD38, CD63, CDC123, CDC20, CDC23, CDC25A, CDC25C, CDC42BPA, CDC45, CDC5L, CDC6, CDCA2, CDCA3, CDCA4, CDCA5,
CDCA7, CDCA7L, CDCA8, CDIP1, CDK1, CDK2, CDK8, CDKN2C, CDR2, CEBPG, CEBPZ, CENPA, CENPH, CENPO, CENPVL1, CENPVL2, CENPVL3, CENPX, CEP170, CEP76, CEP85, CERS2, CFDP1, CHAF1A, CHAF1B,
CHAMP1, CHD7, CHKA, CHMP5, CHTOP, CHUK, CIAO2A, CIAO2B, CIAPIN1, CIB1, CIRBP, CKAP2L, CKAP5, CKS1B, CLASP2, CLDND1, CLIC1, CLNS1A, CLPX, CLSPN, CLTC, CMPK1, CMSS1, CNBP, CNIH1,
CNOT1, CNOT11, CNOT8, CNOT9, COASY, COG6, COMMD10, COMMD2, COPA, COPB1, COPG2, COPRS, COPS3, COPS6, COQ6, CORO1C, COX17, COX4I1, COX5A, COX6C, COX7B, COX7C, COXFA4, CPOX, CPSF2,
CPSF3, CPSF6, CPSF7, CPVL, CREM, CRK, CRKL, CRTAP, CSDE1, CSNK1A1, CSNK2A2, CSTF1, CSTF2, CTCF, CTDNEP1, CTDSPL2, CTNNA1, CTNNAL1, CTNNB1, CTNNBL1, CTPS1, CUL4A, CUTA, CYB5B, CYP1B1,
CYTH2, DAD1, DCAF1, DCLRE1B, DCTPP1, DDB1, DDI2, DDOST, DDX1, DDX18, DDX24, DDX27, DDX39B, DDX46, DDX47, DDX49, DDX56, DGUOK, DHCR7, DHFR, DHX15, DHX33, DHX35, DHX9, DIAPH1,
DIS3L, DKC1, DLGAP3, DLST, DNA2, DNAJA1, DNAJA2, DNAJA3, DNAJB1, DNAJB11, DNAJC2, DNAJC5, DNAJC7, DNAJC8, DNAJC9, DNM1L, DNPEP, DNTT, DPP3, DR1, DSN1, DSTN, DTL, DUT, DYNLL1,
DYNLL2, E2F3, E2F6, E2F8, EARS2, EBNA1BP2, ECHS1, EFTUD2, EI24, EIF1B, EIF2AK1, EIF2AK4, EIF2B3, EIF2S1, EIF2S2, EIF2S3, EIF3A, EIF3B, EIF3D, EIF3I, EIF3K, EIF3L, EIF3M, EIF4A1, EIF4A3,
EIF4EBP2, EIF4G2, EIF4G3, EIF4H, EIF6, ELAVL1, ELOA, ELOVL5, ELP2, ELP6, EMC4, EMD, EML4, EMP3, ENOPH1, ENOX1, ENSA, ENY2, EPDR1, EPRS1, ERCC3, ERG28, ERH, ERI2, ERLIN1,
ETF1, ETFA, ETV5, EWSR1, EXO1, EXOSC1, EXOSC10, EXOSC7, EXOSC9, EZR, FAF1, FAM107B, FAM120A, FAM162A, FAM168B, FAM20B, FAM3C, FAM53C, FANCD2, FANCF, FANCI, FARSB, FBL, FBXO30, FBXO33,
FBXO7, FBXO9, FDFT1, FDPS, FECH, FEM1B, FEN1, FGFR1, FIRRM, FIZ1, FKBP1A, FKBP3, FKBP4, FKTN, FLVCR1, FNDC10, FOXJ2, FOXN3, FOXO4, FOXRED2, FTH1, FUBP3, FUS, FXYD2, FYRD1,
FYTTD1, G3BP2, GALNT12, GALNT2, GANAB, GARS1, GART, GAS1, GAS2, GAS7, GATD3, GBE1, GCAT, GDE1, GDI2, GEMIN5, GFPT1, GGA2, GGCT, GHITM, GID8, GINM1, GINS1, GINS2, GLCCI1,
GLE1, GLO1, GLOD4, GLRB, GLRX3, GLYR1, GMCL1, GMFB, GMFG, GMNN, GMPS, GNA12, GNB1, GNG4, GNG5, GNL1, GNL2, GNL3, GNPAT, GOLPH3, GON7, GORASP2, GOT2, GPAM, GPATCH8,
GPBP1, GPKOW, GPN1, GPR107, GPR160, GRID1, GRPEL1, GRPEL2, GRSF1, GSE1, GSTO1, GTF2F2, GTF2I, GTF3A, GTF3C4, GTF3C6, GTPBP4, GTSE1, GUSB, H2AZ1, H2AZ2, HACD2, HACD3, HADHA, HAUS2,
HAUS6, HDAC1, HDAC2, HDAC3, HDDC2, HDGF, HDHD2, HDLBP, HEATR1, HEXIM1, HIBADH, HINT1, HIRIP3, HJURP, HMG20A, HMGA2, HMGB2, HMGB3, HMGCR, HMGN1, HMGN2, HNRNPA1, HNRNPA3, HNRNPC, HNRNPD,
HNRNPDL, HNRNPF, HNRNPH3, HNRNPK, HNRNPL, HNRNPM, HNRNPU, HROB, HSD17B10, HSF2, HSP90AB1, HSP90B1, HSPA14, HSPA4, HSPA9, HSPD1, HYAL2, HYOU1, IARS1, IARS2, ICMT, IDH3A, IDH3B, IER3IP1, IFFO2,
IFI16, IFNGR2, IFRD1, IFT52, IGF1R, IGF2BP3, IGFBP4, IL26, IL2RG, IL7R, ILF2, ILF3, ILRUN, IMMT, IMPA2, IMPDH2, INO80, INTS10, INTS14, IPO5, IPO9, IREB2, ISG20L2, ISOC1, IST1,
ISY1-RAB43, ITGB1BP1, ITPRID2, ITPRIP, ITPRIPL1, ITSN1, IVD, IVNS1ABP, JADE1, JADE3, JPT1, JPT2, JTB, KANSL2, KARS1, KBTBD11, KBTBD2, KBTBD4, KCMF1, KCNN4, KCTD20, KDELR1, KDELR2, KDM1A, KDM3B,
KDM4A, KDM5B, KEAP1, KHDC4, KHDRBS1, KIAA1143, KIF11, KIF15, KIF16B, KIF20A, KIF2C, KIF4A, KIF5B, KIF5C, KIFC1, KNOP1, KNSTRN, KPNA2, KPNA6, KPNB1, LAP3, LAPTM4A, LARP4B, LARS1, LARS2,
LBR, LDAH, LDHA, LDHB, LDHD, LDLR, LEO1, LIN9, LMAN2L, LMNB1, LOC102724023, LPCAT1, LRPPRC, LRR1, LRRC20, LRRC42, LRRC59, LSM12, LSM14B, LSM4, LTV1, LYAR, MACIR, MAD2L1, MAGEF1,
MAP4K4, MAPDA, MAPK6, MAPKAP1, MAPRE1, MAPRE2, MARCHF6, MARS1, MARVELD1, MAT2A, MAT2B, MBD4, MCCC2, MCFD2, MCL1, MCM10, MCM3, MCM3AP, MCM4, MCM6, MCM8, MCMBP, MCUB, MCUR1, MDH1,
MDH2, MEA1, MEAF6, MECOM, MED10, MED14, MED22, MED27, MED8, MELK, MESD, METAP1D, METAP2, METTL16, METTL3, METTL4, MEX3A, MEX3C, MFN2, MFNG, MIB1, MICB, MIS18A, MIURF, MKKS,
MLC1, MLEC, MLH1, MLLT11, MMADHC, MND1, MOB1A, MON1B, MORF4L1, MORF4L2, MPC1, MPP3, MRFAP1, MRGBP, MRPL11, MRPL15, MRPL19, MRPL21, MRPL24, MRPL3, MRPL35, MRPL37, MRPL44, MRPL46, MRPL49,
MRPL51, MRPL9, MRPS15, MRPS21, MRPS35, MRPS6, MRPS7, MSH2, MSH6, MSL1, MTA3, MTCH2, MTDH, MTFR2, MTHFD1, MTHFD1L, MTHFD2, MTHFSD, MTMR2, MTOR, MTPN, MTREX, MTRR, MTX1, MTX2,
MUSK, MXI1, MYB, MYC, MYH10, MYL12B, MYL6, NAA30, NAA50, NABP2, NACA, NADK, NAGA, NANP, NAP1L4, NAPG, NARS1, NASP, NCAPD2, NCAPD3, NCAPG, NCAPG2, NCAPH, NCBP2, NCBP3,
NCKAP1, NCS1, NCSTN, NDC1, NDC80, NDUFA1, NDUFA2, NDUFAB1, NDUFAF4, NDUFB4, NDUFS2, NDUFS3, NDUFV2, NECTIN1, NEK2, NELFCD, NELFE, NEMP1, NETO2, NEU3, NFATC4, NFU1, NGDN, NGRN, NHP2,
NIFK, NIP7, NIPSNAP1, NIPSNAP2, NLRP2B, NME1, NMT1, NOL7, NOLC1, NOM1, NOMO1, NONO, NOP10, NOP56, NPM1, NPM3, NPR2, NR1D2, NRBP1, NRDC, NREP, NSDHL, NSFL1C, NSMCE3, NSUN2,
NT5C2, NT5C3A, NTHL1, NUDC, NUDT1, NUDT5, NUP133, NUP153, NUP155, NUP160, NUP188, NUP205, NUP58, NUP88, NUP93, NUP98, NUSAP1, NUTF2, NXF1, OGFOD1, OLA1, ORC3, OSBPL11, OXCT1, OXSR1,
PA2G4, PABIR2, PABPC4, PACSIN2, PAF1, PAFAH1B1, PAICS, PAIP1, PANK1, PAPOLA, PARK7, PARL, PARP1, PARP2, PATL1, PBRM1, PBX2, PCBP1, PCBP2, PCDHB11, PCID2, PCIF1, PCNA, PCNT, PCOLCE2,
PDAP1, PDCD5, PDCD6IP, PDCL3, PDGFC, PDHA1, PDHB, PDIA3, PDIA4, PDIA6, PDXDC1, PEBP1, PER3, PEX19, PFDN6, PFN2, PGAM4, PGK1, PGRMC1, PHB1, PHF7, PHGDH, PI4KB, PIGU, PIGW,
PIGX, PIH1D1, PIK3R3, PIP4P1, PITHD1, PITPNA, PITPNB, PITRM1, PKN2, PKP1, PKP4, PLEKHB2, PLIN4, PLRG1, PLS1, PLSCR1, PM20D2, PMAIP1, PMEPA1, PNMA1, PNN, PNO1, POFUT1, POGK, POGLUT3,
POLA1, POLD3, POLDIP2, POLE3, POLR1A, POLR1B, POLR1F, POLR2B, POLR2C, POLR2D, POLR2H, POLR2M, POLR3A, POLR3E, PPA1, PPIA, PPIF, PPIH, PPIP5K1, PPP1R15B, PPP1R3D, PPP1R7, PPP1R8, PPP2CA, PPP2R1B,
PPP2R5C, PPP5C, PPP6C, PPT1, PPT2, PPTC7, PRC1, PRDM13, PRDX1, PRDX3, PRDX4, PRELID1, PRELID3B, PRKD3, PRKDC, PRMT5, PRNP, PRPF19, PRPF31, PRPF38B, PRPF4, PRPS1L1, PRPS2, PRR11, PRUNE1,
PRXL2A, PSAT1, PSMA1, PSMA4, PSMA5, PSMA6, PSMA7, PSMB1, PSMB2, PSMB4, PSMB5, PSMB6, PSMB7, PSMB8, PSMC2, PSMC3, PSMC4, PSMC5, PSMD1, PSMD11, PSMD13, PSMD14, PSMD2, PSMD5, PSMD7,
PSMD8, PSME1, PSME2, PSME3, PSME3IP1, PSME4, PSMF1, PSMG1, PSMG3, PTCD3, PTPN1, PTPN11, PTPN2, PTPRA, PTPRM, PTTG1IP, PUM2, PWP1, PXYLP1, PYM1, QRSL1, QTRT2, RAB11A, RAB33B, RABL3,
RAD18, RAD23B, RAD51, RAD54L, RAG1, RALA, RAN, RANBP1, RANBP3, RANBP9, RANGRF, RBBP4, RBBP6, RBBP7, RBBP8, RBM17, RBM23, RBM8A, RBMX, RBMX2, RBX1, RCAN2, RCC1, REEP3, REPS1,
REXO5, RFC2, RFC3, RFC4, RFC5, RFT1, RFWD3, RFX2, RFX5, RHOA, RIMKLA, RIOK1, RMND5A, RNASE1, RNASE7, RNASEH1, RNF114, RNF145, RNF149, RNF181, RNF20, RNF5, RNGTT, RNMT, RPAP1,
RPIA, RPL10A, RPL11, RPL14, RPL15, RPL17-C18orf32, RPL19, RPL22, RPL23, RPL27, RPL35A, RPL4, RPL7L1, RPN1, RPN2, RPP38, RPRD1A, RPRD1B, RPS12, RPS23, RPS29, RPS4Y1, RPS6, RPS7, RPS8,
RPUSD4, RRAD, RRM1, RRM2, RRN3, RRP12, RRP1B, RSL1D1, RSL24D1, RTCA, RTCB, RTF1, RTF2, RTN3, RTN4, RUBCNL, RUNX1, RUVBL1, RWDD4, S100A10, S100A6, SAAL1, SALL3, SAP18, SARAF,
SARS1, SBDS, SCAF4, SCCPDH, SCD, SCRN1, SDHB, SDHC, SEC11C, SEC14L2, SEC14L3, SEC23B, SEC23IP, SEC24C, SEC61A1, SEC61B, SEH1L, SELENOF, SELENOI, SELENOK, SEM1, SENP1, SEPHS1, SEPTIN11, SEPTIN2,
SERBP1, SERF2, SERINC1, SERINC3, SET, SF3A3, SF3B2, SF3B3, SF3B4, SFMBT1, SFMBT2, SFPQ, SFXN1, SGPP1, SH2D2A, SH3GL3, SHCBP1, SHMT2, SHQ1, SIGMAR1, SINHCAF, SIRT1, SKA1, SKA2, SKIC8,
SLBP, SLC12A2, SLC16A1, SLC20A1, SLC23A1, SLC25A15, SLC25A17, SLC25A21, SLC25A28, SLC25A3, SLC25A5, SLC26A2, SLC30A6, SLC35B4, SLC35F2, SLC39A1, SLC39A14, SLC39A6, SLC39A7, SLC39A8, SLC39A9, SLC41A1, SLC43A3, SLC44A1, SLC71A2,
SLC7A1, SLFN11, SMAD3, SMAD4, SMARCA2, SMARCC1, SMARCD1, SMC1A, SMC3, SMG7, SMIM13, SNAP23, SNAP47, SNAPC5, SND1, SNRNP25, SNRNP40, SNRNP48, SNRPA, SNRPA1, SNRPD2, SNU13, SNW1, SNX1, SNX17,
SNX5, SNX6, SOAT2, SOD1, SON, SORT1, SOX4, SPAG5, SPAG9, SPARC, SPAST, SPDL1, SPG21, SPIN4, SPRED2, SPTY2D1, SRFBP1, SRP14, SRP54, SRP68, SRP72, SRPK2, SRPRB, SRRM1, SRSF1,
SRSF2, SRSF4, SRSF6, SRSF7, SRSF8, SS18, SS18L1, SSBP2, SSR2, SSRP1, ST13, STAC, STARD7, STAU1, STIP1, STK32B, STMN1, STOML2, STRBP, STRN, STT3A, STXBP5L, SUCLG1, SUDS3, SUMF2,
SUMO2, SUN1, SUPT16H, SUPT6H, SUPV3L1, SUV39H1, SUV39H2, SV2A, SYNGR1, SZRD1, TAB2, TADA2A, TAF15, TAF4, TAF5L, TANC1, TARDBP, TARP, TARS1, TASOR2, TBC1D5, TBCA, TBL2, TBX20, TCAF1,
TCERG1, TCF19, TCFL5, TCP1, TDG, TENT5C, TERF2, TEX30, TFAM, TFDP1, TFDP2, TFRC, TGOLN2, THRAP3, TICRR, TIMCC, TIMELESS, TIMM17A, TIMM23, TIMM44, TIMM8B, TK1, TLE6, TM7SF3, TM9SF2,
TM9SF4, TMBIM6, TMCO1, TMCO4, TMED10, TMED2, TMED8, TMEM106C, TMEM147, TMEM14C, TMEM165, TMEM170B, TMEM214, TMEM41A, TMEM43, TMEM54, TMEM97, TMOD3, TMSB10, TMSB4X, TMX1, TMX4, TNNI3, TNPO2, TNPO3,
TOMM20, TOMM22, TOMM6, TOMM7, TOMM70, TOP1, TOPBP1, TOX4, TP53BP2, TP53RK, TPD52L2, TPGS2, TPM3, TPM4, TPX2, TRAM2, TRAPPC10, TRAPPC3, TRIP13, TRMT6, TSLIG3A, TSPAN3, TSPAN6, TSPYL1, TSR1,
TSTD2, TTF2, TTLL4, TUBGCP3, TWNK, TXLNA, TXNDC5, TXNL4A, TXNRD1, TXNRD3, TYMS, U2AF1, UBA52, UBE2A, UBE2D2, UBE2E1, UBE2G1, UBE2I, UBE2J1, UBE2L3, UBE2M, UBE2T, UBFD1, UBL4A, UBP1,
UBQLN1, UBQLN2, UBR1, UBR7, UBTF, UBXN2A, UBXN7, UCK2, UFC1, UFSP2, UHMK1, UMPS, UNC119B, UNC13B, UNG, UPF3B, UQCR10, UQCR11, UQCRC2, UQCRH, UQCRQ, URB2, URI1, URM1, USB1,
USP14, USP24, USP32, USP37, USP39, USP49, USP5, UTP14A, UTP18, UTP4, UTP6, VANGL1, VBP1, VCL, VCP, VDAC1, VDAC2, VDAC3, VGLL4, VIM, VIRMA, VKORC1L1, VLDLR, VMA22, VOPP1,
VPS35, VTA1, WARS1, WASF1, WASF2, WBP11, WDCP, WDHD1, WDR36, WDR43, WDR45B, WDR5, WDR76, WDR77, WDR82, WEE1, WRAP73, WT1, WTAP, XPNPEP1, XPO5, XPO7, XPOT, XRCC6, XRN2,
YBX1, YEATS4, YKT6, YME1L1, YTHDC1, YTHDF1, YTHDF2, YWHAB, YWHAE, YWHAG, YWHAH, YWHAQ, YWHAZ, YY1, ZBTB2, ZBTB21, ZC3H13, ZCCHC17, ZCCHC2, ZCCHC3, ZDHHC13, ZDHHC20, ZDHHC4, ZFAND5, ZFP91,
ZGRF1, ZIC5, ZMPSTE24, ZMYM3, ZMYND19, ZNF106, ZNF22, ZNF232, ZNF239, ZNF318, ZNF331, ZNF608, ZNF697, ZNF714, ZWINT

Study: GSE182680, GSE182683
